A549 DIVALPROEX SODIUM 10UM 72H
Homo sapiens, Enrichr library Sciplex Drug Perturbation Signatures 2025

Set type: genes differentially expressed after treatment with a drug or compound
Resource: https://jaspar.elixir.no/

Up-regulated or higher (498):
USP40, GNAS, EFR3A, TMED3, CST1, CHIC2, CARNMT1, ZMYM5, KAT6B, CSRP1, IBTK, TRNP1, FN1, DUSP5, SMC6, ALDH3A2, PIKFYVE, RAB11FIP1, IMMP2L, FSTL3, LGSN, ANGPT1, DRAM1, GPCPD1, ARHGAP9,
SAMD12, PRKN, MINDY2, FAM13A, NEK9, FGG, SAMD4A, ADI1, MMD, NFX1, EWSR1, FAM114A1, MTHFD1L, CYP3A5, STOX2, RASEF, WDR72, ACAD10, EIF4G3, NEDD4, SNRNP200, HLCS, RBM39, DYNC2I1, MYO1D,
NPAS2, FHL2, TRPC4AP, GLIS3, IP6K2, PPARG, KLF6, ZFAND6, CP, TPM1, AQR, CSNK1A1, TM4SF4, ASPHD1, NFAT5, EHBP1, EVI5, SLC25A21, SMOC1, SNAPC1, VPS53, PSME4, AGO3, STX1A, CHORDC1,
SLC23A1, GSAP, ITPRIPL2, REV3L, ERRFI1, PPIB, ATP1B1, ARHGAP26, ANK3, ACER3, FAM120B, LGALS3BP, HM13, NR4A1, PTPN3, PARM1, BORCS5, GOLGB1, SHTN1, DICER1, ATG9A, CARS2, ELL2, FNDC3A, TSPAN14,
SMAD2, IKBKB, ATAD2B, GFPT1, LARP4B, LRRFIP2, FERMT2, CD99L2, FNDC3B, GMDS, MKLN1, USP8, PLEKHG2, OPHN1, VMP1, SETBP1, CPLANE1, TCAF1, ITGB1, KYNU, ERN1, ATRAID, EPB41L1, SYAP1, ATOSA,
TPCN1, GGT1, DPP8, PDE1C, LMNA, SH3KBP1, EDEM2, FXYD5, PTPRK, DNAAF9, RALGAPA2, ITGB5, PTGS2, TLE1, CACNB2, PON2, AOPEP, MICU2, SHANK2, EFNA5, AUTS2, EGR1, GTF2IRD1, MUC5AC, KLF7,
TACC2, MAPK14, ZNF407, AKR1B1, DENND4A, TNS3, TRAM1, LIN52, TANC2, TMEM65, PAIP2, TMTC2, ARHGEF28, RPL26, PAQR5, RAPH1, PLEKHH2, ADNP, METAP2, MRPS27, CSNK1G3, HERC4, CRK, PDZD8, TSPAN15,
MLPH, ATE1, ST6GAL2, PTPRS, TAF1B, TOM1L1, SEC23A, ETNK1, UBQLN1, TFPI, KDM5B, MUC5B, BABAM2, ABCC4, TRIO, DOCK5, CADM2, SLC22A3, RASAL2, SLC39A9, ARIH1, PDXDC1, PPP1CB, TPD52L1, PLD5,
ST3GAL5, SLC38A2, LPP, DESI2, SCARB2, DIP2C, GRAMD1A, RNF38, SIK3, CPPED1, NINL, AKT3, PRPF3, LHFPL2, GCNT3, REEP3, CNTNAP3, TMEM165, SEPTIN9, GALNT15, RASA2, LDLR, ZDHHC20, CAPN2, ABLIM1,
KEAP1, XPR1, ZBTB4, CHGB, LRP10, ATP2A2, RIN2, KCNT2, RNF115, SEC31A, SBNO1, PM20D1, USP34, PPP1R12B, TMC5, LONP2, RCAN3, IFT81, DCBLD2, SMAD3, PHC3, CA12, ATP6AP1, ARID4B, PIP4K2A,
GIGYF2, CYSTM1, CD46, MTREX, CEP95, EPB41L4A, ALCAM, TGFBR1, TET3, NEDD9, ARHGAP5, KLHL15, SREBF2, ERICH1, HNRNPC, BAIAP2L1, APP, WWOX, PABPC1, PAN3, EPHX1, SPATS2, FAM193A, UBP1, KLHL5,
MAP3K2, CHKA, ANXA4, SLC30A5, PPM1G, IQCB1, RARRES1, GNB1, AFF1, UNC13B, STAG2, CSTPP1, DUSP16, DNAJC7, FMNL2, OSMR, UTRN, PIGT, TBK1, ESYT2, BBX, PRXL2A, ZHX2, NOS1AP, CTSL,
FBXO16, LRRK2, DNAH14, TFDP2, IGSF11, KANSL1, ZFHX3, SMURF2, DIAPH1, SPTAN1, EXOC6B, EDARADD, YTHDF3, CEACAM6, BTBD9, PATJ, SPRED1, TNFRSF10B, ADGRV1, PLCB1, APPBP2, EGLN1, LRMDA, CYP2S1, ABCG1,
LONRF2, NTN4, PLAUR, MAST2, SMAD5, TATDN3, STT3B, BACE2, LOC102724023, MRPS34, APLP2, PCED1B, HEATR5A, ST3GAL1, CDK13, ANKRD27, GPD2, KDM4C, GBE1, SPIRE1, FOSL2, P3H2, SATB2, PAPSS2, PKN2,
MAP4, ATG14, SEC24B, CNTNAP3B, CSNK1D, YWHAZ, ESCO1, CDR2L, PPP1R13B, DNPEP, GPRIN3, RYBP, LTBR, VPS54, RNF19A, CFH, NCOA7, KPNA1, BTBD7, ZNF652, WDR7, INPP4B, POLR2A, PLA2G4A, RAB7A,
PTPRA, KIDINS220, TOGARAM1, PAPPA, CPNE4, TECPR1, RAP1GAP2, MACROD2, PLD3, HIPK3, PBX1, TNPO3, NRG1, FGA, ATP2B1, SHLD2, RHEB, BMP6, PDE1A, PIBF1, RHPN2, VCAN, EML4, ZSWIM6, DHRS3,
SPNS1, SNX2, INO80D, MAML3, ZNF33A, OSBP, TBC1D8, KIF16B, CACNA1D, EGFR, TNRC6B, TP63, KIFC3, LPGAT1, DIP2B, IGFBP3, TRIM44, NCOR1, BMPR1B, TRA2A, GLS2, KIF13B, UBE3A, SCD5, ABCC3,
SLC35F5, ANKRD28, CAMK2N1, SLC20A2, AGFG1, B4GALT1, BCL2L1, C1D, NAA15, RAB1A, LUZP1, IGFBP4, SLC35F3, KMT5B, GTF3C2, FCHSD2, EVA1C, FKBP8, LRBA, TBC1D2B, ECE1, USP9X, MEIS2, EBF1, SCN9A,
FANCC, LIMCH1, MEF2D, ITGA2, SH3D19, EZR, PCDH9, SLC2A13, ECPAS, SLC20A1, PCDHB16, METTL25, COL4A5, UNK, MYADM, MYRF, ADAM32, HIP1, KIAA0232, DENND4C, PTPRF, RPH3AL, BICC1, KANK1, TRMT2B,
ATXN10, IRAK2, CNNM2, TBXAS1, NEO1, RDH10, ERC2, MAP3K5, SHLD1, CDC42BPA, PRICKLE2, TGFBI, CDK19, MTUS1, LARP1B, EPS8, DPY19L3, CYP24A1, ZC3H12C, THSD7A, FBXW7, FAM107B, RIGI

Down-regulated or lower (500):
PRKCSH, NFE2L1, ASPM, GPR39, CKAP4, MKI67, KDM3B, IGBP1, SLC22A23, WWTR1, UBR5, MRPL30, VPS13C, GOLGA3, FTL, PAWR, STIL, TMEM117, ZNF609, HSP90AA1, PTGES2, ATRX, PITPNC1, SCLT1, MCM6,
UBR4, SBF2, NR2F2, MSH2, MYO1E, PBX3, EIF4G2, RPL19, KMT2E, MARCHF5, KPNB1, PTBP1, ASH1L, STAU1, MSRB3, POLR1A, TTC3, NUP155, CAVIN1, LARGE1, KDM2A, GNAQ, TK1, ENO1, HDLBP,
DSTN, XRCC5, HECTD1, DCDC2, WWC2, FBXL20, TOP2B, LGR4, CHD4, SENP6, NSD2, NCOA3, UBE2E2, NAP1L1, RPS21, RPSA, APRT, SERPINA2, TXN2, FDPS, PDIA6, TRIML2, FGFR1, CNKSR3, CASP8,
MARK2, ATAD5, SLC7A11, CEP170, CLSPN, RBMS1, PPP2R5E, GPRC5A, BRWD1, LSM14A, JAG1, RAD51B, COL5A2, KCNK5, PSMC6, FANCI, EXOSC1, ARHGAP35, ECT2, KIF3B, EIF2AK2, MAST4, ALDH3A1, PRC1, RPLP1,
CTSD, TAF2, DNA2, UBC, RBMS2, NFATC2IP, RHOT1, MISP, MYLK, GPATCH8, ASAP2, BCAS3, CD63, SYNCRIP, TPI1, RPL23A, CD320, NIPA1, MAP7, RBFOX3, HSPB1, H2AZ2, CLIP1, NAA40, RBM26,
MEGF9, TTC17, CCNI, LDHA, PDE10A, AKR1B10, CCDC88A, FARP1, CMTM4, HSP90AB1, RPS5, KMT2A, STIM1, CYFIP2, PTGR1, TMSB10, MLLT3, KNL1, IGF1R, SDAD1, SGO2, CERS6, CYB5B, MLEC, CALR,
SIPA1L3, COX5A, CMIP, FAM13B, ATP5MF, CHCHD2, SNRPB, RACK1, CCND3, TMCC1, ZBTB38, KRT18, RPL37A, TUBA1B, MDN1, CHCHD3, CDKL5, GSTP1, CDC42BPB, RPL3, ARPC2, LRIF1, TFDP1, B4GALT5, TTC27,
NR6A1, PLIN3, PDXK, H4C3, CENPF, NT5C2, BRCA1, UQCRH, TEAD1, DENND5B, TMEM120B, SAP130, SFPQ, ACTG1, RBMX, NCAPD2, PLEKHA6, ANXA1, PDE7B, RPL28, BRCA2, YWHAE, RNF213, TOMM70, ADCY9,
AKR1C2, KHSRP, ASPH, EIF4G1, FAT1, EEF2K, PLCH1, RPN1, CD44, CLNS1A, G2E3, TIMELESS, ZCCHC7, TPX2, RNGTT, CCT5, CHD8, ZDHHC17, WWC1, SON, ATP5F1C, TPM2, MYO10, PKM, GANAB,
UBE2R2, ANAPC1, CBX5, AKR1C1, UBB, PSMC4, AKAP13, DCAF7, TPM3, CUX1, ACOX1, SYT1, TPD52, ACAP2, U2SURP, RRBP1, CCNK, MED13L, ERMP1, SYNJ2BP, GOLM2, ARHGDIA, PCLAF, OSGEP, ZRANB3,
TRIP11, BMPR2, CENPP, SLCO3A1, CADPS2, PGK1, G6PC3, PDE4D, MAP4K4, AP2S1, CUL1, SUGP2, HSPD1, BRIP1, ARB2A, CLSTN1, TLK1, CAND1, MCM4, DNAJC1, NRCAM, SNRPD2, WNK1, MICAL3, MORF4L1,
UACA, KIAA0930, PHF14, NUP214, FADS2, GNPDA1, G3BP2, NUCKS1, CUL5, ABTB3, R3HDM1, NTRK3, GABRB3, VPS36, MYCBP2, CEMIP2, CDCA2, MAN2A1, NOP56, ATXN7L1, TSLIG1, IQGAP1, PLEC, SLC3A2, SETD5,
CCM2, CCNT1, BRI3BP, EPS15L1, UBE2V2, TUBB, ANP32B, LOC112694756, ARID1A, RPS8, GGNBP2, FLNB, WDR62, TSEN2, MTDH, CSPP1, DIS3L, FTH1, CCDC57, PDE4B, VIM, AKR1C3, PLEKHA5, SLC7A5, TMEM267,
XPC, CCT7, NF1, RTTN, ANXA2, SMC4, FGD6, COA1, POTEF, BAZ2A, CENPE, BSG, OSBPL10, SYMPK, DST, SLX4IP, TBC1D22A, DHDDS, MGST1, RAB10, KRT8, SF3B2, NONO, ZNF367, LAPTM4B,
LARP1, STRBP, MDM2, HSP90B1, TCF12, RPL37, PDE3A, HACD2, SHC1, PDE8A, PPM1D, NAA50, TTC7A, DAG1, OLA1, PSMA7, SLC25A13, MLLT10, NEIL3, MAP3K20, REXO2, KIF18B, HMMR, CREM, KIF14,
GPC6, ANLN, SLC12A2, UBL4A, ZNF638, ARHGAP32, MARK3, BLM, FOXO3, PTMS, KRT7, PTGES3, MYOF, NCAPG, PPP2R1B, UGGT1, RBM47, TAOK3, CAPNS1, SNX5, CTNNBL1, MPRIP, DGKD, NQO1, TUBB4B,
TRIM28, GAPDH, RHOC, PRKDC, SMIM44, TOP2A, EPN2, SETX, CCND1, RBM14-RBM4, EPRS1, NUCB1, RPL12, ZNF207, PUM2, UBA2, SUPT3H, PDLIM5, DDX56, RPL15, CCDC142, CALM1, ADD3, ABCC1, KMT2C,
RAD9A, CPLX2, DIAPH3, AK1, VEZT, RPLP2, RERE, GRIN2B, RPL39, KRT81, EIF2S3, TXNRD1, ARL15, QKI, PRKAR1B, NDUFS6, P3H4, ARHGAP11B, PRKD2, CKAP5, SYNE2, GPX2, TENT4A, ASAP1, GALNT2,
DIDO1, VPS72, TKT, SET, PARD3, KLHDC10, DLG5, S100A10, HSPA5, MGST3, COX6B1, TNPO1, S100A4, BPTF, AREG, AGR2, POLA1, PDIA4, BASP1, IGF2BP3, CDK6, CSGALNACT1, ARID2, JPT1, USP37,
N4BP2L2, GCLM, CLPTM1, CHPT1, NAMPT, GPS2, NUP153, NCAPG2, CD151, BTRC, TBCD, TBL1XR1, HSD17B11, ANKRD11, CEP128, PA2G4, ARHGAP18, ZNFX1, NEDD4L, ATAD2, RSL1D1, EDN1, ACTN4, PHGDH, FBXO22
